Organism: Homo sapiens
Source: Harmonizome dataset CMAP Signatures of Differentially Expressed Genes for Small Molecules
Set type: small molecule perturbation
Association: gene-small molecule associations by differential expression of gene following small molecule perturbation
Measurement: gene expression by microarray

Increased expression (97):
- FN1 (fibronectin 1)
- GPR173 (G protein-coupled receptor 173)
- ALK (ALK receptor tyrosine kinase)
- FGFBP1 (fibroblast growth factor binding protein 1)
- H1-3 (H1.3 linker histone, cluster member)
- COL7A1 (collagen type VII alpha 1 chain)
- INE1 (inactivation escape 1)
- PHLDB1 (pleckstrin homology like domain family B member 1)
- KLHL36 (kelch like family member 36)
- FBXL18 (F-box and leucine rich repeat protein 18)
- KIF1A (kinesin family member 1A)
- COL1A1 (collagen type I alpha 1 chain)
- LOC100131532 (uncharacterized LOC100131532)
- OR12D2 (olfactory receptor family 12 subfamily D member 2)
- LAMP3 (lysosome associated membrane protein 3)
- TXNRD3 (thioredoxin reductase 3)
- INO80B (INO80 complex subunit B)
- RGS12 (regulator of G protein signaling 12)
- DDX3X (DEAD-box helicase 3 X-linked)
- ATP6V0A1 (ATPase H+ transporting V0 subunit a1)
- CASR (calcium sensing receptor)
- PLIN2 (perilipin 2)
- PHF8 (PHD finger protein 8)
- ZNF549 (zinc finger protein 549)
- MUC3A (mucin 3A, cell surface associated)
- TFPI (tissue factor pathway inhibitor)
- FBXL8 (F-box and leucine rich repeat protein 8)
- RNASE3 (ribonuclease A family member 3)
- FOXO4 (forkhead box O4)
- GNA11 (G protein subunit alpha 11)
- ZNF185 (zinc finger protein 185 with LIM domain)
- HCRT (hypocretin neuropeptide precursor)
- ATP2A3 (ATPase sarcoplasmic/endoplasmic reticulum Ca2+ transporting 3)
- CDO1 (cysteine dioxygenase type 1)
- SIGLEC8 (sialic acid binding Ig like lectin 8)
- SMAD3 (SMAD family member 3)
- HOXC10 (homeobox C10)
- ITPR3 (inositol 1,4,5-trisphosphate receptor type 3)
- ASMT (acetylserotonin O-methyltransferase)
- FCAR (Fc alpha receptor)
- RASGRP2 (RAS guanyl releasing protein 2)
- ENPP1 (ectonucleotide pyrophosphatase/phosphodiesterase 1)
- MED25 (mediator complex subunit 25)
- AMPH (amphiphysin)
- THTPA (thiamine triphosphatase)
- TTLL7 (tubulin tyrosine ligase like 7)
- TNFAIP1 (TNF alpha induced protein 1)
- KLF3 (KLF transcription factor 3)
- USP22 (ubiquitin specific peptidase 22)
- PALLD (palladin, cytoskeletal associated protein)
- BCL2L10 (BCL2 like 10)
- NCLN (nicalin)
- HIPK3 (homeodomain interacting protein kinase 3)
- CGA (glycoprotein hormones, alpha polypeptide)
- LARP7 (La ribonucleoprotein 7, transcriptional regulator)
- PCLO (piccolo presynaptic cytomatrix protein)
- LOC284244
- NPHS2 (NPHS2 stomatin family member, podocin)
- RAB6B (RAB6B, member RAS oncogene family)
- ERC2-IT1 (ERC2 intronic transcript 1)
- POU2F2 (POU class 2 homeobox 2)
- LRRC37BP1 (leucine rich repeat containing 37B pseudogene 1)
- WFDC2 (WAP four-disulfide core domain 2)
- TRBC1 (T cell receptor beta constant 1)
- PHYHIP (phytanoyl-CoA 2-hydroxylase interacting protein)
- TAS2R4 (taste 2 receptor member 4)
- JHY (junctional cadherin complex regulator)
- CABP2 (calcium binding protein 2)
- PRB4 (proline rich protein BstNI subfamily 4)
- LMF1 (lipase maturation factor 1)
- CYLC1 (cylicin 1)
- TULP2 (TUB like protein 2)
- FBXW10B (F-box and WD repeat domain containing 10B)
- DOCK1 (dedicator of cytokinesis 1)
- ARID4B (AT-rich interaction domain 4B)
- PCDHGA8 (protocadherin gamma subfamily A, 8)
- GYPB (glycophorin B (MNS blood group))
- SSPN (sarcospan)
- KIR2DS1 (killer cell immunoglobulin like receptor, two Ig domains and short cytoplasmic tail 1)
- ARMC9 (armadillo repeat containing 9)
- DTX2 (deltex E3 ubiquitin ligase 2)
- GPLD1 (glycosylphosphatidylinositol specific phospholipase D1)
- CCDC57 (coiled-coil domain containing 57)
- NANOG (Nanog homeobox)
- ABLIM1 (actin binding LIM protein 1)
- NUP188 (nucleoporin 188)
- IL12B (interleukin 12B)
- CCDC33 (coiled-coil domain containing 33)
- RB1 (RB transcriptional corepressor 1)
- KAZN (kazrin, periplakin interacting protein)
- SPAG8 (sperm associated antigen 8)
- TSPAN9 (tetraspanin 9)
- PCOTH (prostate and testis expressed opposite C1QTNF9B and MIPEP)
- CTNNA1 (catenin alpha 1)
- CRYBG2 (crystallin beta-gamma domain containing 2)
- DSC3 (desmocollin 3)
- SRD5A2 (steroid 5 alpha-reductase 2)

Decreased expression (100):
- SNX15 (sorting nexin 15)
- CAMKMT (calmodulin-lysine N-methyltransferase)
- ACP3 (acid phosphatase 3)
- P2RY1 (purinergic receptor P2Y1)
- BPI (bactericidal permeability increasing protein)
- ERN2 (endoplasmic reticulum to nucleus signaling 2)
- PLD3 (phospholipase D family member 3)
- LRP3 (LDL receptor related protein 3)
- PCBP4 (poly(rC) binding protein 4)
- HAMP (hepcidin antimicrobial peptide)
- LMTK1 (lemur tail kinase 1)
- CRELD1 (CRELD disulfide isomerase 1)
- TBX19 (T-box transcription factor 19)
- PDE6H (phosphodiesterase 6H)
- CTC1 (CST telomere replication complex component 1)
- ZDHHC18 (zDHHC palmitoyltransferase 18)
- STON1 (stonin 1)
- LYPLA2P1 (LYPLA2 pseudogene 1)
- METTL16 (methyltransferase 16, RNA N6-adenosine)
- FOXD1 (forkhead box D1)
- TRANK1 (tetratricopeptide repeat and ankyrin repeat containing 1)
- IL4R (interleukin 4 receptor)
- ANKRD40 (ankyrin repeat domain 40)
- ADAMTS1 (ADAM metallopeptidase with thrombospondin type 1 motif 1)
- ST8SIA4 (ST8 alpha-N-acetyl-neuraminide alpha-2,8-sialyltransferase 4)
- OR7E47P (olfactory receptor family 7 subfamily E member 47 pseudogene)
- AMDHD2 (amidohydrolase domain containing 2)
- MTNAP1 (mitochondrial nucleoid associated protein 1)
- C1GALT1 (core 1 synthase, glycoprotein-N-acetylgalactosamine 3-beta-galactosyltransferase 1)
- IFT81 (intraflagellar transport 81)
- ZNF37BP (zinc finger protein 37B, pseudogene)
- CNTLN (centlein)
- SGSM3 (small G protein signaling modulator 3)
- CLCN2 (chloride voltage-gated channel 2)
- PAK1 (p21 (RAC1) activated kinase 1)
- ACTR3B (actin related protein 3B)
- NECAB2 (N-terminal EF-hand calcium binding protein 2)
- CNNM1 (cyclin and CBS domain divalent metal cation transport mediator 1)
- DNAJB2 (DnaJ heat shock protein family (Hsp40) member B2)
- ZNF428 (zinc finger protein 428)
- SPATA2L (spermatogenesis associated 2 like)
- FBXO31 (F-box protein 31)
- ATXN2L (ataxin 2 like)
- LIMD2 (LIM domain containing 2)
- MEGF8 (multiple EGF like domains 8)
- TSPAN5 (tetraspanin 5)
- TEDC2 (tubulin epsilon and delta complex 2)
- VPS33A (VPS33A core subunit of CORVET and HOPS complexes)
- UPK3A (uroplakin 3A)
- CEBPE (CCAAT enhancer binding protein epsilon)
- SLC66A1 (solute carrier family 66 member 1)
- CHRNA9 (cholinergic receptor nicotinic alpha 9 subunit)
- CYP17A1 (cytochrome P450 family 17 subfamily A member 1)
- IL12RB1 (interleukin 12 receptor subunit beta 1)
- A1CF (APOBEC1 complementation factor)
- BTBD8 (BTB domain containing 8)
- KCTD20 (potassium channel tetramerization domain containing 20)
- IL3RA (interleukin 3 receptor subunit alpha)
- CSF1R (colony stimulating factor 1 receptor)
- ABCB4 (ATP binding cassette subfamily B member 4)
- CRISPLD2 (cysteine rich secretory protein LCCL domain containing 2)
- HOXA5 (homeobox A5)
- SYNC (syncoilin, intermediate filament protein)
- CHST7 (carbohydrate sulfotransferase 7)
- LILRB4 (leukocyte immunoglobulin like receptor B4)
- SLPI (secretory leukocyte peptidase inhibitor)
- UAP1L1 (UDP-N-acetylglucosamine pyrophosphorylase 1 like 1)
- MCTP2 (multiple C2 and transmembrane domain containing 2)
- H3C2 (H3 clustered histone 2)
- TAGLN (transgelin)
- GID4 (GID complex subunit 4 homolog)
- TRAF2 (TNF receptor associated factor 2)
- STAG3L4 (STAG3 cohesin complex component like 4 (pseudogene))
- ZC3H12A (zinc finger CCCH-type containing 12A)
- DNMBP (dynamin binding protein)
- RAB3IL1 (RAB3A interacting protein like 1)
- BIK (BCL2 interacting killer)
- PRICKLE3 (prickle planar cell polarity protein 3)
- PAQR6 (progestin and adipoQ receptor family member 6)
- STX11 (syntaxin 11)
- UPB1 (beta-ureidopropionase 1)
- LATS1 (large tumor suppressor kinase 1)
- MIR22HG (MIR22 host gene)
- MKRN3 (makorin ring finger protein 3)
- ATP10D (ATPase phospholipid transporting 10D (putative))
- MAP3K8 (mitogen-activated protein kinase kinase kinase 8)
- IL22 (interleukin 22)
- HYMAI (hydatidiform mole associated and imprinted)
- MAGEH1 (MAGE family member H1)
- ART1 (ADP-ribosyltransferase 1)
- SERGEF (secretion regulating guanine nucleotide exchange factor)
- VASH1 (vasohibin 1)
- CDA (cytidine deaminase)
- IFI6 (interferon alpha inducible protein 6)
- PNOC (prepronociceptin)
- SLC9A5 (solute carrier family 9 member A5)
- TNFRSF10D (TNF receptor superfamily member 10d)
- CRY2 (cryptochrome circadian regulator 2)
- PPP1R3C (protein phosphatase 1 regulatory subunit 3C)
- TNFSF4 (TNF superfamily member 4)

Gene set: ethionamide-2495
